Super Abundant Detected Microarray GSE90741 1
Homo sapiens, Enrichr library RNAseq Automatic GEO Signatures Human

Study: GSE90741
Set type: genes differentially expressed between conditions of a GEO RNA-seq study

Up-regulated or higher (250):
AASS, ADAM33, ADAMTS10, ADCY2, ADGRA2, ADGRB3, ADGRD1, ADRA2C, AEBP1, AKT3, ANGPTL2, APBB1, APBB2, AR, ARMCX1, ARMCX2, ATOH8, ATP8B2, AXL, BACE1, BCAP29, BOC, CAVIN1, CBARP, CCBE1,
CCDC92, CD81, CD99, CEBPD, CGNL1, CILP, CKB, CLEC3B, COL28A1, COL6A2, CORO2B, CPED1, CPXM1, CREB3L1, CREB3L2, CRTAP, CRTC1, CSDC2, CTIF, CTSF, CYB5R3, CYBRD1, DAB2, DBN1, DCHS1,
DENND5B, DLC1, DLG4, DLGAP1, DLGAP4, DPH1, EDIL3, EFEMP2, EFNB3, EHD2, EIF4B, ELFN1, ENPP7P4, EPDR1, EPS8, ESR1, FAM107A, FAM120B, FAM171A2, FAM171B, FAT4, FBLN1, FBXO31, FERMT2, FHL1,
FHL2, FHL3, FKBP10, FMOD, FSTL1, FSTL3, FXYD1, GABBR1, GAS7, GDF7, GFPT2, GFRA2, GPRASP2, GPSM1, GREB1, GREB1L, GSN, GUCY1A2, GULP1, HIC1, HRH1, HSPA12A, HSPB6, IGFBP4, IGFBP5,
IL1R1, IL6ST, INHBB, IRS1, IRS2, ISLR, ITSN1, JAZF1, KANK2, KIAA1549, KIRREL1, KLC2, LAMB2, LDOC1, LGALS1, LIFR, LIX1L, LOXL2, LRRN4CL, LTBP3, LTBP4, MAGED2, MAGEL2, MAN1C1, MASP1,
MEIS2, MITF, MPDZ, MPRIP, MRC2, MRGPRF, MXRA7, MXRA8, MYADM, MYH10, MYO1C, NACAD, NAP1L3, NCAM1, NDN, NFATC4, NFIL3, NFIX, NLGN2, NPR2, NR2F2, NUMBL, OAF, OSBPL5, P3H3,
PALLD, PALM, PARVA, PCDHB14, PCDHGA12, PCDHGB5, PCDHGC3, PCOLCE, PDE2A, PDGFC, PDZD8, PDZRN3, PEAR1, PGR, PHLDB1, PHYHIP, PIANP, PIM1, PKD2, PLPP3, PMP22, PNMA1, PODN, PPP1R14A, PPP1R3B,
PRELP, PRICKLE2, PRKCA, PRRT1, PTGER2, PTH1R, PTPN21, PTPRG, PTPRM, PXK, RAB3IL1, RAI14, RAI2, RECK, RETREG1, RHOB, RIPOR1, RNF180, RP11-572P18.1, RUSC2, S1PR2, SAMD11, SAMD4A, SCARF2, SELENOM,
SEPTIN5, SERINC1, SERPINF1, SHANK1, SLIT2, SLIT3, SMARCA1, SMARCD3, SNX21, SORBS3, SORCS2, SPART, SPIRE1, SPON1, SPRY1, SSPOP, ST6GALNAC3, STMN3, SYDE1, SYNE1, SYTL4, TCEAL4, TEAD1, TGFBR3, TGM2,
THRA, TIMP2, TLE1, TLN2, TNS2, TNXB, TTC28, TUBA1A, TULP3, WASF3, WDR35, WDR86, WWC2, WWTR1, ZBTB16, ZBTB46, ZBTB47, ZCCHC24, ZEB1, ZMIZ1, ZNF254, ZNF423, ZNF516, ZSCAN18, ZYX

Down-regulated or lower (250):
ABO, ADA2, AGAP2, AKR1A1, AMPD3, ANKRD36BP2, ANO9, APOBEC3G, ARHGAP4, ARHGEF16, ASS1, ATP2A3, ATP8B1, BAK1, BLM, BRCA2, BRI3BP, BST2, BTK, BTN3A1, C19orf25, CARMIL2, CASP10, CCDC88B, CCNE2,
CCNF, CCR5, CCR8, CD27, CD300LF, CD4, CD80, CD86, CDC42BPG, CDKN2A, CDKN2C, CENPM, CFB, CMPK2, COL7A1, CORO1A, CORO2A, CSF2RB, CYBB, CYFIP2, CYTH4, DDR1, DDX11, DDX12P, DENND2D,
DERL3, DGKA, DLEU1, DOCK8, DTX2, DUTP2, E2F2, E2F8, EPSTI1, ERBB3, ETV7, FAM110A, FAM157A, FANCA, FAT2, FCGR3A, FGD3, FOXD1, FOXP3, FYB1, GABRE, GBP4, GBP5, GPRIN3, GVINP1,
H1-2, H1-4, H1-5, H2AC11, H2AC12, H2AC13, H2AC16, H2AC17, H2AC25, H2AC4, H2AC7, H2BC11, H2BC12, H2BC12L, H2BC13, H2BC15, H2BC17, H2BC18, H2BC21, H2BC26, H2BC4, H2BC5, H2BC7, H2BC9, H3C10,
H3C11, H3C14, H3C15, H3C2, H3C7, H4C11, H4C14, H4C9, HELLS, HLA-DPA1, HLA-F, HPDL, HROB, IDH2, IFI30, IFI44L, IFI6, IGFLR1, IGHJ3P, IGHM, IGHV3-21, IGHV3-23, IGHV3-49, IGHV3-72, IGKV1-5,
IGSF3, IKBKE, IKZF3, IL12RB1, IL21R, IL2RG, IL32, IL4I1, IL9R, INA, IQANK1, ITGAL, ITGB7, JAK3, KB-1562D12.2, KCNS1, KLRG2, KNTC1, LAX1, LDLRAP1, LGALS9, LIG1, LIMD2, LMNB1, LRRC8B,
LY6K, LY75, LYN, LYZ, MAP4K1, MARVELD3, MCM2, MCM5, MX1, MYBL2, MYO1F, NCF4, NCKAP1L, NFATC2IP, NHSL3, NLRC3, NPL, NUP210, OAS1, OAS2, OAS3, OR2B2, OR2I1, P2RY8, PAQR4,
PAX5, PIK3AP1, PIM2, PKMYT1, PLAAT4, PODXL2, POLA2, POLD1, POLQ, PPARGC1B, PPFIA3, PSTPIP1, PTAFR, PTPN6, RABEP2, RAD54L, RASGRP1, RFX7, RHOV, RIBC2, RNF212, RNF43, RP11-145E5.5, RP11-253M7.3, RPS6KA1,
RSAD2, SAPCD2, SASH3, SCD, SLAMF7, SLC15A3, SLFN13, SOX2, SP9, SPI1, ST6GALNAC2, STARD5, STAT1, SYK, TAP1, TAPBP, TBC1D10C, TBL1XR1, TCAM1P, TFAP2A, THEM6, TICRR, TIMELESS, TK1, TLX2,
TMC6, TMC8, TMEM132A, TMEM140, TMEM41A, TMPO, TNFRSF25, TNFSF10, TONSL, TP63, TP73, TRBJ1-6, TRIM11, TRIM26, TRIM59, TRPV4, VAV1, VAV3, VPS8, WAS, WDR76, XXBAC-BPG181B23.6, ZAP70, ZC3H12D, ZNF101
